Silenced gene: RBM17
Species: Homo sapiens
Database: CM4AI KOLF21J CRISPRi Gene Perturbation Atlas, Harmonizome

Up-regulated genes (418):
PTPN18 FSTL4 NEFH TNFSF13B C2orf81 CCM2L HBP1 ACBD7 CNKSR3 ZNF688 TGS1 HAUS1 TTLL12 PRR3 ACAA1 PCDHB15 THAP8 CPLANE2 YDJC MGAT4A GRK5 MORC4 PLEKHF2 GPR3 FAT2
THEMIS2 RPP30 NRN1L UPB1 SH2D4A ZNF491 CACNB1 COBLL1 TGFA GRIA3 HDDC2 DACH1 HHEX PNPLA1 RASAL1 ITM2C HTRA2 ZNF594 NFKBIZ MAML2 TMOD2 SLC22A2 NMRAL1 CHRNA9 ABCA10
VSTM2L TPRN SCARF2 LZTR1 PRADC1 CPEB1 RPUSD1 TSPAN15 ZNF266 STX1A TRIQK ACOT12 SYT4 USP14 EMILIN3 CYBC1 TNS2 EBF3 TELO2 ZNF736 TTC39A SLC5A5 HPS6 PER2 STAG2
ACSM6 MKX ZNF607 C1orf50 TPTE2 UCP3 PDK2 P3H3 WTIP THRA HDAC10 ADAM21 SMN1 USH2A HLA-DOA CD302 MARVELD1 ECSCR FANCI SKIC2 SLC9A1 YME1L1 RHOBTB1 ARPC5 FRK
HHIP FGD3 IQCN ZBTB14 CLUH CNTNAP1 SYCP2L NUDT3 PDZD7 JRKL SULT1C2 CRYL1 EFCAB10 ZNF280B SLC16A3 CNKSR1 CPS1 RCOR2 PCDH18 CHST15 PAOX ZNF512B SHLD3 INPP5E CA9
UBE2D1 JUN RGS19 PGBD2 PRRG2 CD7 RDH5 UST HNRNPR TIPARP GPAA1 ADPRM DXO CPNE5 NLRC4 FAF1 SOCS6 APOBEC3F ANGPT1 ZNF341 KLK8 LOXL4 RLIG1 PSMB10 CKS1B
RDX RILPL1 PYROXD1 ZNF200 PLEKHH3 C3orf18 NAP1L5 CPNE9 NEURL4 HAVCR2 DUSP13B SLC2A6 FNDC10 TGFB1I1 APLN FCF1 RASL12 ZNF320 SGTB F5 SSPN ACOT11 LDLRAD4 SLC4A5 SERPINA10
SCAMP3 ANKLE1 GEMIN7 CEP78 GDF15 HDAC11 HSD17B13 MATN4 TUG1 NRM EIF2AK2 SPTBN4 CNFN SYT13 NEK5 PDE4A GMPPB ACTG2 SLIT2 NR3C2 BICDL2 HGH1 ASB6 CEBPD SPSB4
FOXP4 ZNF134 PRMT8 ACSS2 MPV17L2 COX6B2 CCDC69 NKAIN2 CD9 TNRC6B TK2 CDKN2AIP ACSF3 APOL2 LRRC9 ZNF674 AGBL3 TGFBR3L EFCAB5 B2M HENMT1 STPG1 TMEM215 C8orf34 QRICH2
RRP1 LIME1 ETNPPL MYH14 DACT2 ZNF473 DNAJC5 NET1 HES6 TTC21B SLC35E1 GOLGA6L9 ADAMTS3 ZNF79 DLGAP3 ZBTB38 NTS GABRE ZNF777 PRIMA1 DHX35 ATP6V0E2 ZNF354B RAP2A SH2D7
SAFB DCAF17 CCDC62 IL18 TTC22 PSMG1 ASB18 H1-1 TMEM169 WDSUB1 TMBIM1 DMWD IKBKE RBP5 SHB CRYBG3 MOS COL13A1 PDLIM3 REEP1 VIT AIFM3 EFCAB8 ITIH4 ANAPC4
RIPOR1 LRTM1 PLBD1 IFT88 ZNF585A GRIK1 CCDC121 TBCC MYO1H MTMR8 CCDC200 CIAO2A FAM177A1 TMEM268 DNAJC30 LPXN ISG20 TSPEAR FHDC1 FAM174A NDUFAB1 CSNK2A2IP FBXO38 SEC14L5 ANKRD24
POLR3F RALGDS ANKRD13D PRDX5 PEX10 HTRA1 GLDN TRIM61 CTDSP2 ZNF91 DDIT4 PNCK SEPTIN5 PGAP3 SLC25A10 PIK3R5 MFSD12 NBPF15 LGALS3BP KLHL26 STRIP2 TMEM117 MYL6B EIF2AK1 SRCAP
SMIM18 CFAP126 PKP3 ASIC1 RAB24 C1orf159 HMOX1 NFKBID TMC8 CENPT ZNF45 PROS1 C16orf96 SAXO6 ALDH1L2 RNF222 RIMS3 PCDH9 USP19 MMP2 AGRN SNRNP35 MBOAT4 SPNS1 FOXJ2
SMG9 ITPRID2 POLL HIP1R PPP2R2A TTPAL NRBP2 PANX2 GPR137B CTCFL SPIN4 CALB2 CCDC57 SF3B3 TEX38 RAB3A EFHC2 CDC42EP1 TLN2 TULP2 TSPAN10 RIOK1 SH3RF2 REEP3 TMC3
LOXHD1 KISS1R ACTA2 IFI6 ALDOA SLC25A53 BTBD6 EPHX3 IFT54 SLC10A4 UFD1 RBM22 CRPPA ZNF711 TMEM140 IMPACT MED11 ENOX1 SEC63 N4BP2L1 PTPN13 ZNF665 GFUS LZTS3 P4HA3
GLIS3 DENND2D AAR2 PCDHGA6 ADM5 STRIP1 RABEP1 SERPINF1 G0S2 ZNF584 ZNF629 PLCB2 USP49 DCLK2 ZNF280C GLI3 DDX42 NFRKB
